Organism: Homo sapiens
Source: Harmonizome dataset NIBR DRUG-seq U2OS MoA Box Gene Expression Profiles
Set type: drug perturbation
Association: gene-drug perturbation associations by differential expression of gene following drug perturbation
Measurement: gene expression by RNA-seq

Increased expression (4):
- BUD31 (BUD31 spliceosome associated protein)
- PPDPF (pancreatic progenitor cell differentiation and proliferation factor)
- MYL12B (myosin light chain 12B)
- CPLX2 (complexin 2)

Decreased expression (4):
C12orf75 MAPK1 PARP3 DCTN1

Gene list: AD-84-LG49_0.01uM
Dose=0.01uM (Novartis)
